# CPC013 VCAP 24H-BRD-K57019930-10.0

Organism: Homo sapiens
Source: Enrichr library LINCS L1000 Chem Pert
Set type: genes differentially expressed after treatment with a drug or compound
Resource: https://clue.io/

Up-regulated or higher (50):
B4GALT1, FEV, BLNK, CD164, CMPK1, CCDC87, POLR1HASP, CLSPN, CSNK1G1, GYS1, SCP2, CLPP, ZRSR2, ART3, EVA1B, BAIAP2, ZNF93, H4C4, CRY2, CD74, CXCR1, CEP97, ACSL5, TP53, CHKB,
VIPAS39, ZNHIT1, ABCA12, BLOC1S1, DCAF7, ATP5PD, FAM114A2, EEF1G, CASP6, GREM2, DNAH3, GABRP, ASS1, ALDH6A1, AOAH, CDKN2A, ZPBP, HESX1, ANAPC5, CPNE3, FLJ11292, ALG12, JMJD6, C2, AZI2

Down-regulated or lower (69):
ACSF2, ADIPOR2, AGL, ANK1, ARHGAP28, ARL2BP, BLTP1, BNIP3, CALU, CAPG, CAPZA2, CAT, CCT8, CCZ1, CGRRF1, COL1A1, DCAF11, DLEC1, DNAI2, ENDOU, EZH2, GAS2, HMBS, HOXB8, HSPG2,
IER3IP1, IFNA14, IFNGR1, IGF1R, IL12A, IMPDH1, INPP5D, ISG20, ITPR1, KDM4A, KDM6A, KLK13, LHX1, LPCAT4, MARF1, MCTP1, MCUR1, NAV2, NCAPD2, NCKAP1, NOX1, NOX4, NPAS2, NPAT, NPHS1,
NPM1, NRG1, NTRK2, OGT, PAPOLA, PPP4C, PRDM5, PTPRC, RADX, SYTL2, TAF6, TAX1BP1, TBX10, TCF7L2, TCFL5, TGFBR2, TGM2, TM9SF2, ZWILCH
